Gene set: BRD-K54330070_-666_A375_6.0_h_10.0_um
Species: Homo sapiens
Database: Harmonizome dataset LINCS L1000 CMAP Signatures of Differentially Expressed Genes for Small Molecules
Set type: small molecule perturbation
Association: gene-small molecule associations by differential expression of gene following small molecule perturbation
Measurement: gene expression by L1000 assay

Increased expression (23):
LDOC1 TP53 ASS1 GRHPR PAPSS2 HOXD1 PCMT1 VCAM1 DOK5 SMYD3 COLEC12 MAP7 PBX1 UCHL1 MYB DLK1 NREP SPINK2 CCND2 IL11RA MATN2 HMOX1 CLIP3

Decreased expression (58):
1060P11.3, ACTN1, ALDH1A3, ANXA1, ARG1, ARHGEF2, BAG3, CAV2, CCND1, CD36, CD59, CDK6, CDKN1A, CEMIP2, CHST11, COL4A2, CRISP3, CSGALNACT1, CXCL1, DDIT4, DKK1, DUSP4, DUSP5, DUSP6, EGR3,
EIF5A, EPHA2, FABP5, FOSL1, G0S2, GPRC5A, HMGA2, IER2, IER3, IGFBP3, ITGA6, KRT6B, LAMC1, MAFF, MLPH, MOK, NET1, PHLDA1, PLAUR, PTPN12, RUNX3, S100A2, SOX9, SPRY2, TCN1,
TGFB1, TGFBR2, THBS1, TLR4, TNFRSF12A, TRIB2, UBE2C, ZNF586
